# CPC005 MCF7 6H-phenamil-10.0

Organism: Homo sapiens
Source: Enrichr library LINCS L1000 Chem Pert
Set type: genes differentially expressed after treatment with a drug or compound
Resource: https://clue.io/

Up-regulated or higher (21):
- ACO2 (aconitase 2)
- ADCK2 (aarF domain containing kinase 2)
- APRT (adenine phosphoribosyltransferase)
- ARHGAP35 (Rho GTPase activating protein 35)
- ARHGEF17 (Rho guanine nucleotide exchange factor 17)
- ASMT (acetylserotonin O-methyltransferase)
- ATP2A3 (ATPase sarcoplasmic/endoplasmic reticulum Ca2+ transporting 3)
- ATP2B1 (ATPase plasma membrane Ca2+ transporting 1)
- BAZ2A (bromodomain adjacent to zinc finger domain 2A)
- BHLHE40 (basic helix-loop-helix family member e40)
- CCL5 (C-C motif chemokine ligand 5)
- DYRK1B (dual specificity tyrosine phosphorylation regulated kinase 1B)
- ELAC2 (elaC ribonuclease Z 2)
- FAM149B1 (family with sequence similarity 149 member B1)
- H2BC8 (H2B clustered histone 8)
- ITGB5 (integrin subunit beta 5)
- NPM1 (nucleophosmin 1)
- NR0B2 (nuclear receptor subfamily 0 group B member 2)
- POLD4 (DNA polymerase delta 4, accessory subunit)
- SMNDC1 (survival motor neuron domain containing 1)
- ZNF768 (zinc finger protein 768)

Down-regulated or lower (6):
PKLR, RPL18, CCKBR, ADGRG1, NOTCH1, ASB4
